NR3C1
Homo sapiens, ChEA3 benchmark signatures

Content: genes that change after knockdown of a transcription factor in a lymphoblastoid line

Genes (600):
LRRC40, IFI27L1, CLRN1, COPS8, TSPAN9, NPAT, XBP1, YWHAB, NCAN, ILK, PLAAT2, FCRL2, WDR47, ZNF264, KIAA1191, SCAMP3, P2RY10, TMEM143, NT5DC3, RPUSD3, SHKBP1, RAB27A, CCNK, ZNF784, SENP1,
RNF24, PFKFB4, TMEM185B, PIGX, TBC1D10C, FGGY, S100A10, NSMCE3, LASP1, ICAM3, DBNL, SH3KBP1, APOL3, LSM3, LRP8, HYAL2, LZTFL1, FBXL20, ADRM1, ZYX, SIT1, NSMAF, RCC2, TPCN2, TASL,
PEX11B, CCDC69, RGS21, ABHD14B, CERS6, DDX27, GRAMD1A, LIPA, JMY, PSMB8, XPC, P2RX6P, ZNF394, WBP2, ZNF816, RNF6, ZNF385D, TPR, PRUNE1, TMEM168, CD200, TFE3, BRD3OS, JOSD1, HCP5,
HPS5, BIRC6, TNC, ANKRD29, SAMD10, TNFRSF9, ACY3, GAR1, PEX14, POLR2E, DDX60, CCDC86, ZNF350, TNFSF15, DECR2, HRH1, FKBP3, BICRAL, SLC17A3, VMA22, TSLIG3A, EID2, FBXL15, NKIRAS2, MLST8,
TNIK, CYSTM1, UFL1, ARHGEF6, COMMD8, OPA1, XRCC6, SNX6, CHST14, AQP9, DCUN1D4, CBX8, CENPBD2P, IRS2, MILIP, SLAMF1, INSM1, EOLA1, NAP1L4, NIPAL2, B3GALNT1, IL27RA, GTF2B, MINDY1, RANBP1,
TMEM277P, ANXA2R, MADD, TCF4, SLC36A1, TNFSF13B, PPP3CA-DT, NHLRC3, ALKBH8, RTCA, ZMYND11, CD244, UPB1, ARSK, HOOK1, NCAPD3, DIS3, UVRAG, KIF7, GON7, HNRNPA0, CARD11, SLC35D2, C19orf12, SUCNR1,
GNL3, CLASP2, MOV10, TAPBP, PIK3CG, POMT1, NARF, FXYD5, RHOU, IL24, MAML2, LYAR, ADAM9, ATP6V1E1, SET, ETS1, CIITA, DCAKD, IFNA2, TGFB1I1, INSIG2, CREBRF, SFR1, FAAH2, RLF,
CCDC167, TCEANC2, DENND5A, MAGEH1, SPRR1A, ENGASE, NDUFS1, CA5B, NPLOC4, ACP4, MAP3K15, SNORD6, IMPDH2, MIB1, CNBP, CARHSP1, TARBP1, NMI, KLHL18, RXYLT1, CASP7, STK11, CAMKK2, EEF2KMT, SETDB2,
AATF, HIBCH, BIRC3, CASP9, ADCY7, TMOD1, RBMX2, ZNF549, PRAF2, ZNF174, ZNF707, KRT18, ZNF414, CUL1, PFDN1, TCIRG1, AFF3, UBAP1, WDHD1, RASSF6, AHR, AXIN1, TOR2A, MOSPD2, ANKRD22,
DPH2, LGMN, RCE1, AGRN, CLIC6, GRAP, GPNMB, WDR18, ARID2, CITED2, SPIN1, AIFM1, VPS41, SLC2A5, PPP1CA, HNRNPD, STXBP6, GTF3A, CSE1L, SGMS1, PPTC7, NPL, FBXW7, KCNE5, TBC1D10B,
IQCK, HOXC4, GNG11, KAT2B, UBR1, PPP2R5A, BMAL1, ACSL3, ZCCHC17, LOC93622, AP2B1, MTR, SLC25A13, GPATCH2L, CFAP91, CXCL14, ZC2HC1A, JAG1, PDCD10, TAP1, JAK2, PATL2, PM20D2, ADAM10, TES,
NCF4, SNORA14B, RFXAP, DHX35, ITPRIPL2, CNIH4, KIAA1671, PABPC1, TIMM9, UBE2L3, IFFO1, SF3B3, SLC20A1, PLEKHO2, HINT3, RAD54B, KIF5B, PBX3, TCTN3, GADD45A, LOC729970, UGCG, VNN2, MT1F, MRPL50,
ST3GAL4, SLC27A5, FKBP14, KCNJ16, MAN1A1, SHARPIN, ENPP2, PIP4K2A, TCHP, RASA3, CBR1, IKZF2, EPB41L4A, ZBTB43, PSMC3, H2AC8, PGM1, DNAJC12, CDCA2, RBM4B, ASB9, DERL1, HSPA4, SMG8, CLLU1-AS1,
CTSS, TAF2, NOC3L, PECR, CD84, ADGRG1, RIMOC1, CREB1, DDR2, TIPE3, RNF185, ETF1, DPYS, RYBP, NXPE3, EIF1AX, SERTAD2, NDUFB5, LRRC49, ATP2B4, GSDMB, CASP2, ZNF557, RPRM, CTTN,
LEPROT, EPOP, SRCAP, MMGT1, SLC50A1, CDC7, GPANK1, SH2D1A, NOTCH1, CCT6A, NSMCE4A, HNRNPM, LRRK2, CCDC174, E2F2, WDR55, MIR1228, KAT6A, CAMKMT, NPC1, ASB2, PBX4, LZIC, SNX25, MOB3A,
CD1D, SPATS2, SLC18B1, CRYBG1, UTS2, MRS2, PAN3, ARHGAP19, TTYH2, NKRF, WNT11, RRBP1, GLDC, TMEM14B, CEP350, SEMA4D, RNF157, ZNF148, ATP5MF, H2BC12, DCLRE1A, PUM1, PLPP3, SND1, ZBTB4,
GPAT3, ADGRG5, SEPTIN11, ERLIN2, XRCC2, NR3C1, DUSP4, CBR4, LMOD3, APP, MYL12A, CCL25, PGK1, OPN3, INO80D, NCEH1, YY1, MIER3, NDUFAB1, PSAP, LRRC47, TMUB2, GMCL1, GMEB1, PSMG3,
MAPKAP1, ZNF2, RFX5, TFCP2, C12orf76, SLC39A6, SH2B1, TMEM17, UNKL, SLC8A3, FIRRM, MAP3K2, CALML4, HSH2D, SLC26A6, FAM149A, MEX3C, EIF5A, HBP1, SPRED2, LACTB2, IFI16, CISD1, PITX1, DOP1A,
DEDD, LTA, PLEKHA1, RPL8, RNASE6, CXCR4, FLVCR2, UGT2B7, TWNK, ST3GAL6, ZNF524, ZNF426, CD163L1, FBXL8, FHL2, STK10, ACTR2, HINFP, CMPK1, LSM6, BUD31, QPCTL, CRAT, NIPAL3, TRMT6,
GINM1, TBC1D25, FAM120A, DFFA, IDH3B, MPP1, PLOD1, PGF, MVP, JRK, RSL1D1, SPPL2A, LINC00339, STAT2, BCKDK, PPP1R16A, BANP, KLK4, BCL10, HELLS, STX18, BACH1, LOC100129917, TMPRSS3, GNPDA1,
ABHD12, TLE6, ACTR8, ATP6V0B, LGALS8, CPS1, CCNY, ZFYVE26, ITPK1, ZNF679, CNNM4, TRAPPC4, GMNN, FAM110A, STX17-AS1, MED7, TIMP1, CDC23, IFI27, LEMD2, NVL, TMED4, HACL2, SNX11, ZNF586,
EDARADD, ARHGEF18, LRRC31, ACTN1, XPNPEP1, SKA1, MTA2, CREB3L4, TNFRSF17, IFT20, BRIX1, SNORD17, LINC02900, AHCYL2, ATP6AP1, MIR607, CORO1C, MMS19, SFXN3, CERS5, STXBP4, ROGDI, TP53TG1, ANAPC13, RPL17,
CXCL9, YBX3, ATP6V1E2, SLC25A10, UBE2E1, SNX22, CDKAL1, OPRL1, QPRT, MGAT1, ZNF823, C2CD5, COG4, THUMPD3, ZNF606, PTBP1, FERMT3, CAPZB, EIF3D, CARD8, CHAC2, EMC9, ZNF713, SASH3, DEDD2,
ESRP2, MYOM2, ZNF641, RHBDF2, DDX17, FAM221A, UBN2, LMAN2, NIBAN1, BRCA1, SERPINB9, INHBE, IP6K1, RFWD3, PPIL3, ZBP1, DACT3, SATL1, LNPK, LOC440934, GSTO1, CLNS1A, IFNAR2, KDELR1, CERKL
